Organism: Homo sapiens
Source: Harmonizome dataset LINCS L1000 CMAP Signatures of Differentially Expressed Genes for Small Molecules
Set type: small molecule perturbation
Association: gene-small molecule associations by differential expression of gene following small molecule perturbation
Measurement: gene expression by L1000 assay

Increased expression (116):
MAN2A1, MGLL, ANKRD36B, VAT1, BACE2, TNFRSF10B, HACD1, HES1, GULP1, MLPH, CAPN3, DDB2, RND3, DEPTOR, CIRBP, GCC2, OPTN, GLRX, ABCG1, TGIF1, RGS20, IRS2, NDRG1, S100A10, CD44,
PIK3IP1, DARS1, GPR37, TUBA1A, FOXO3, CFD, PTX3, MVP, TRAF5, NCK2, IFI27, TRIM22, CBR3, DHRS2, LGALS3, N4BP2L2, TSC22D3, POLR1D, TCTA, IGBP1, ANKRA2, CTSL, STXBP2, CST1, ZNF91,
FNDC3B, RAB11FIP1, KRT18, SDCBP, SECISBP2L, PNMA2, YBX3, ADRB2, ZNF217, EIF3D, STC1, PRAME, BNIP3L, GDF15, DAPK1, PLEKHA5, RPL36, WASHC4, POLD4, FZD5, IFITM1, RIPOR2, GALNT7, LCN2, IRS1,
ITPR3, PARP4, PTPN12, STAT6, NSA2, SQSTM1, DRAM1, MAFF, DUSP4, MTUS1, SST, RGS10, RAP1GAP, EIF4B, CAMK2N1, IDS, S100P, CTSS, POPDC3, S100A11, ARHGAP32, CEACAM6, MYO5A, ANXA4, ABCA1,
RETREG1, FXYD3, SQOR, HIVEP2, LTA4H, SNHG32, SLC31A2, 1060P11.3, UBXN7, CDK7, NQO1, SMAD3, SCAMP1, TRIM2, AMIGO2, FOXO1

Decreased expression (107):
ABAT, ABCD3, ADH1B, AGT, ALDH2, AQP1, ATP6V0E2, BCHE, BIRC5, C1QBP, C3, CCL19, CCNA2, CCND3, CCR2, CDC25A, CDC42, CDK1, CDKN3, CFH, CHEK2, CHGB, CHRDL1, CILP, CKS1B,
CLU, CXCL12, CYB5A, CYP1B1, DCN, DCXR, DNAJA1, DUSP2, EBP, EFEMP1, EZH2, FABP4, FASN, FCER1A, FEN1, FGG, FGL2, FHL1, FOLR1, G0S2, GJA1, GPX3, GSTA1, H2BC8, HIGD1A,
HLTF, HMGCS1, HNRNPAB, HSPA1A, ICMT, ID1, IGHD, IGKC, IGL, IRF8, JCHAIN, KPNA2, KRT14, KRT5, KRT6A, KRT6B, LTF, MEF2C, MELK, MGP, MPZL1, MYBL2, MYCBP, OLFM1, PCCB,
PCOLCE2, PGRMC1, PNP, PPIC, PTGDS, PYCR1, QDPR, RELN, RET, RNASE6, RPN1, RPS6KA1, RRM2, RTN1, S100A2, SERPINB3, SLC1A1, SLPI, SMC4, SPARCL1, SPINK5, ST7, STMN1, SUV39H1, TCF4,
TMEM97, TUBG1, UBE2S, UCHL1, YKT6, ZMIZ1, ZWINT

Gene list: BRD-K12184916_NVP-BEZ235_SKBR3_24_h_3.33_um
